Set: ADCK3 knockdown 96h HT29
Species: Homo sapiens
Database: Enrichr library L1000 Kinase and GPCR Perturbations
Set type: genes differentially expressed after knockdown, knockout, mutation or overexpression of the named gene
Resource: https://clue.io/

Up-regulated or higher (300):
AARS1, ABCB9, ABHD8, ACADSB, ACTR1A, ADAM2, ADCYAP1R1, ADRA1A, AFF3, AGO4, AIP, ALKBH4, AMBN, AMBRA1, AMOT, APOE, ARHGEF26, ATXN7L1, B3GALT5, B9D2, BAZ2B, BCL2, BOK, BORCS8, BRD9,
BRSK2, BTN2A2, BUD31, CACNB2, CADM4, CCDC57, CCR6, CD226, CD28, CDC25B, CDK5R1, CDKL3, CDKN2D, CEP97, CFAP410, CHRD, CHST10, CIITA, CIRBP, CMTR1, CNTN6, CORT, CPN2, CPVL, CSNK1E,
CT62, CTC1, CUEDC2, CWC25, CYP2C19, CZIB, DCTN2, DDR1-DT, DENND5B, DHRS12, DLG4, DLGAP1, DOCK5, DPYSL4, ECE1, EDEM1, EDEM2, EEF1G, EGLN2, EPM2A, ERAL1, ERICH1, ESR2, ESS2, EXTL3,
F10, FAM110D, FAM89B, FCGR1A, FOXO4, FOXP3, FRAS1, FXR2, FYN, GABARAPL3, GCM1, GDNF, GFOD1, GHR, GLRA1, GNB5, GPR25, GRK1, GRK4, GSTK1, GUCY2D, HCRT, HCRTR1, HEBP1, HEMK1,
HIF1AN, HLA-DOA, HLA-DRB6, HLCS, HMGA2, HNF4A, HNRNPDL, HOXA5, HPS1, HS3ST3B1, HSD17B10, HSD17B14, IGF1R, IGF2R, IGHG1, IL2, IL3, IL4, ILF3, INSIG1, INTS15, IRS4, ITGB1, KCNA3, KCNC2,
KCNJ10, KCNJ4, KCNQ3, KDM6B, KHDRBS1, KIF5C, KLF12, KLF17P1, KLHL18, KPNA6, KPTN, KRT35, LAS1L, LCT, LLPH, LMBR1L, LOC100131825, LOC145678, LOC282997, LOC729164, LOC79999, LOC92249, LPA, LPAL2, LRP2BP,
LY6G6E, LYRM9, MAGEC3, MAMLD1, MAP2K5, MAP4K4, MAPK8IP2, MASP1, MBL1P, MCOLN1, MCPH1, MED12, MED16, MGAT4C, MKRN3, MLL4, MOGAT2, MPPED1, MRPS18C, MS4A5, MSI1, MTF2, MTUS2, MUSK, MYEF2,
MYT1L, N4BP2L2-IT2, NASP, NBR2, NEU2, NEUROD4, NFKB2, NKIRAS2, NKX2-5, NOSIP, NPY2R, NR1H2, NR1I3, NRXN1, NSFL1C, NSUN7, NUDT7, OCLM, OPN1SW, OR7A10, OR7C1, OSBP2, PAFAH1B3, PDHX, PGK2,
PGP, PHF8, PHGDH, PIGO, PIN1P1, PIN4, PKD2L2, PMS2P4, POPDC2, POU2F1, POU6F1, PPP2R5B, PQBP1, PRDM16, PRDM9, PRKAG2, PRLR, PSG11, PSORS1C1, RAB40A, RAB7A, RALGPS1, RBM6, RCE1, RHEB,
RNF40, RPGRIP1, RPL32, RPS3, RPS6, RXFP3, SCN1B, SCN2B, SDF2, SDK2, SETD2, SHANK2, SHCBP1L, SIGLEC8, SLC19A4P, SLC25A4, SLC25A42, SLC6A2, SLIT1, SLIT3, SMAD9, SMO, SMYD5, SNAP25, SOCS7,
SOX4, SPACA1, SPATA1, SPATA6L, SQSTM1, SRF, STAMBPL1, STARD3, STK25, SUV39H1, SYMPK, TAS2R7, TBR1, TBX4, TCOF1, TCP10L3, THRA, TINAGL1, TIPARP, TLR6, TM9SF3, TMOD2, TMUB2, TNK1, TOP1,
TRIM48, TRMT9B, TTLL1, UBAP1, UBE2I, ULBP1, ULK4, UNC119, USP19, USP22, VN1R1, WDR59, XCR1, XRCC1, XYLB, ZBP1, ZIC4, ZIM2, ZNF3, ZNF343, ZNF444, ZNF460, ZNF549, ZNF614, ZNF76

Down-regulated or lower (300):
NR2F6 LIPE ITGB1BP1 KIR2DS3 OR7E24 ITGAE TOPBP1 OBP2A MAPK4 MRPL12 CCL25 SSX7 ATXN3 TRPC2 TRADD NMUR1 STK38 MED18 RAB40C KLRG1 TAS2R8 FAM86C1P BTG4 FLJ20712 FGF22
PRDM10 GNG13 MUC8 ONECUT1 LOC100130741 KIF25 NPHP4 PSME1 RUNX1 SEL1L WDR25 GUCY1A2 RPE HSPB1 CELA2A MYF6 TBC1D2B TLE1 PIK3C2B ABCD2 DPAGT1 PHTF1 LRP10 PRDM11 METTL13
DLGAP2 RBPJL SCN4A FOXN3-AS2 TPM3 FBXL18 FOXE3 GUCA1B MYCBP ABCD1 PDGFB KIR3DL3 RGSL1 PLCB2 SLC7A2 ATP5PB DRICH1 KIR2DS2 WDR3 CALCR H4C4 SCN10A RPL9 WASHC5 DOT1L
LGALS4 DRD2 H2BC3 PTPN12 KIR2DL1 LOC220077 BIRC5 GPR137 SHH CCNB1 TBL1Y CYLC1 HEATR6 JRK ZBTB7A RPS3A ATG3 TRDN MYH14 CACNA1S GDAP2 GJC2 ADGB GOLGA6A RPL7
MRPS16 RARS1 POGZ ORC5 LOC100134713 HCG4B NCR1 SYPL1 HSPA12A MSH6 RAPGEFL1 KRT19P2 IL9R FAH CEP295 MRPL20 PPARD MTMR8 TRPM1 MPL MRPL35 ABCG4 SCARB1 GINS3 GCN1
CHRNA6 PNLIPRP1 EMC9 RPS29 MSH3 WSCD2 ACOT11 L2HGDH CYP2F1 DNAJC11 JHY PRPS1L1 APAF1 RPS10 PYHIN1 MOS DDX28 CACNA1F THAP11 ASAP1-IT1 PKD1L1-AS1 FGF23 NTAQ1 HEXA-AS1 VTI1B
LARGE1 NCBP1 H2BC11 PIDD1 GAGE1 KIR3DL1 ARB2A OR1G1 ZW10 DICER1 KCNJ1 GFPT1 OR10C1 GSN-AS1 NR6A1 BTN2A3P BTC PACC1 AMBP AGPAT2 AURKA PRAMEF12 GOSR2 ZPR1P1 ITPK1
ADCY10 PKDREJ DENND2D ELOVL6 EDEM3 SLC35F2 SSTR1 TECTA KREMEN2 MTHFD1 TMCO1 TRAP1 PRAMEF10 INPP4B ZBTB14 RPS18 TP53AIP1 DYM UPK2 H4C2 CYCS RASSF7 AIMP2 KRT38 CASR
FUT6 CYRIB FKBP15 CLTC INTS3 PLCH2 FBP2 KLHL29 TRIP11 TIMELESS ANGPT4 RPL30 IARS2 MYOZ1 LOC400084 KIR2DL3 MRPS11 OPRM1 RLBP1 ECH1 SYDE1 DPF3 EML3 SLC16A8 VPS37A
CATR1 PLEKHS1 MBD2 MRM1 LINC01587 LOC100131510 ZNF507 ZNF613 SDHD UCHL5 PSMB10 TEX41 BMP8A KIR2DS1 ANAPC13 BUB1 SLC66A3 CUZD1 HSPA8 DSCC1 GOLT1B MDM2 CREB3L1 H4C1 OR2J2
CHRNB3 RPL7A KLHL1 LPAR2 NPAT GBX1 MAN1A2 OTUD7B INVS ZNF335 KCNH4 NRAS PTCD2 FAM224A DHODH RER1 FBXW10B H4C6 CPA2 IQCB1 RARB CABP5 GALR1 DRD1 TAAR2
SLC34A1 CSRP1 SCLY TRMO MTNR1A TTC13 DIAPH2-AS1 COQ8A MYOZ3 PALB2 OSBPL7 ADAM5 ISG20L2 PAF1 RNF185 IKBKE INCENP FASLG ITSN2 SNTB2 SMG8 KRT84 THOP1 MAGEB1 CRYBA4
